Benserazide
Homo sapiens, Enrichr library LINCS L1000 Chem Pert Consensus Sigs

Set type: genes differentially expressed after treatment with a drug or compound
Resource: https://maayanlab.cloud/sigcom-lincs/#/Download

Up-regulated or higher (244):
DEFB1, OLFM1, ADIPOQ, FXYD2, LYZ, PDE8B, KRT17, GPX3, CYP4B1, EPCAM, ARG2, RFC2, AKAP12, GNS, CCL20, TM7SF2, MICA, IL6R, TMEM135, LGALS3, STXBP1, PLIN2, PLOD2, SCML1, RETSAT,
SNX10, SORBS1, PCNA, PLCB1, EIF2S3, PPP3R1, UBQLN2, RGS4, AKIRIN1, CD36, NQO2, BCL2A1, ASPN, GPC3, MGP, NME4, SMAD1, GPD1, MFSD12, ACTN1, P4HTM, PDP1, IL6ST, RNF128, ZNF512B,
RRAGD, CITED2, PAM16, GNA11, PLSCR4, MRPL57, SLC6A14, CD59, CLIC1, PGC, TFPI, IL7R, GPX7, PDIA3, PRKAR2B, TMSB15A, ESF1, PITPNC1, LTBP3, ADM, HLA-B, IMPA2, HAL, FOLR1, LMO4,
NFU1, SLC26A2, CD200, C2CD2, ASH2L, KRT14, SPRR1B, SFRP1, CX3CL1, PLIN1, PPP1R1A, DRAM1, CREBL2, SGCB, TSPAN4, IL17RB, GPX4, LTF, MAOB, PECR, LPL, COCH, HMG20B, AFP, SAT1,
AK4, GK, NEK7, MCAM, LGALS2, METTL5, PDGFC, SDC2, NR3C1, EML3, PALMD, PHACTR2, PSMA7, MS4A4A, ZNF281, THAP11, SIRAL2, MMP9, DNAJA3, FYB1, PDZK1IP1, PLN, CIDEA, MTERF3, OSBPL11,
PRKCQ, CRLF1, HLA-F, HEXB, FABP4, BEX1, MCUB, CD52, KRT16, ACP5, IL1RN, ITGA4, GSAP, A2M, DLC1, ESR1, FXYD3, SLC5A6, CASP2, PMEL, APOB, UBA2, ACVR1, EML4, CD84,
PCK1, F2R, TEK, SCGB2A1, HOXC6, P4HA1, ARL6IP5, GLG1, ADIRF, PERP, TOR1A, HLF, TMEM158, GSTO1, AKAP7, SLC25A20, GK3, ASRGL1, DEPP1, NTAN1, SERPINA1, SFTPA2, PRKCZ, CD2, UGT2A3,
ZCCHC2, EMP3, PLPBP, GHR, CXCL9, CERK, LUM, NPY, ADGRG6, HOPX, QPCT, NRIP3, HLA-E, IGSF6, SMC1A, WWTR1, ERG, ARPC1A, RBP4, NTS, RASGRP1, COBL, HLA-C, MMD, HNMT,
DKK1, ARHGAP29, LSM7, LST1, RAB32, ACBD3, CXCL14, STOM, AOC3, DSG2, KCNG1, NRN1, TDRD12, GUCY1A1, CPVL, ASPH, SPHK1, DHRS11, MAF, SFN, HOXB2, CIDEC, AHSG, PUDP, CPM,
PLEKHF2, POLR2G, EIF5A, FGF13, NPY1R, KRT10, ACAT2, FST, ACSL3, TEX30, TNFRSF11B, SOX9, HNRNPL, MRPS16, S100A7, NENF, TM4SF1, RBBP8, ATP2B4

Down-regulated or lower (249):
PSCA, CHAC1, TMEM255A, PUF60, CLIC5, PSAT1, IRS2, PTN, TSPAN15, PTGER4, SPON1, IGF1, CANT1, INHBB, CAPN6, EEF1D, SLC38A1, PLCE1, MEIS1, TNNC1, SEMA5A, SLC38A10, TCN1, CAMK2N1, RAB8A,
PNMA8A, OLFML2B, CRISPLD2, RND3, CYP1B1, DCX, MYL2, UPK1B, GFAP, OLFM4, MYO1D, SCNN1A, CFTR, HBP1, RTN2, HMGCS1, GAS1, AOPEP, POU4F1, EPHB2, CFH, TMPRSS4, COL11A1, SGPL1, IL6,
HEATR1, ELN, SRPX, CXCL8, ANK2, STC1, MAN1C1, SFRP4, CHD7, CXCL6, DMPK, GATM, HSPA2, NLGN4X, CCNB1, GALNT7, CD79A, NR4A2, BSDC1, CEACAM6, ATP10B, GPRC5A, ACSF2, SORBS3, MAB21L1,
OLFML1, SOX11, WFDC2, TUBB4A, CLCA4, TRANK1, COL14A1, DDX3Y, ASNS, FBXL7, SUPV3L1, LY6E, RAB2A, MB, GOLM1, LBP, FBXO2, SLCO1B3, KDM5D, ADGRL3, NFATC3, COMP, CLIC4, COL9A2, GPX2,
SCG5, EPYC, BASP1, FUT9, FBXO21, CHGB, ARID1A, GPM6A, SLC12A2, ACTA1, FHOD3, SYNDIG1, TERF1, ASS1, MAGEA12, CCN2, RAB33A, PLA2G2A, ZSCAN18, KLHL41, SPATS2L, ZMIZ1, VAMP1, GPM6B, KLK6,
GJA1, AP5M1, TJP2, WT1, PNOC, TGFBI, USP9Y, LXN, FOSL2, EPHA3, HSPA6, CDH6, RUBCNL, TUBB2B, TMEM100, KRT7, KLHDC2, NRXN2, RPS4Y1, PPIB, EPS8L1, TBC1D31, PLEKHM1, OLR1, ADAM10,
DUOX2, PRKCD, LGALS4, CSNK1D, SNCAIP, CXCL1, SCGB1A1, AKR1B1, AOC1, TDO2, ISG20, DNAJC6, PDGFRA, SPOCK2, GPRC5B, S100P, LGR4, PTGDS, FCGBP, CREB3L1, CXCL5, LEFTY1, ALDH3A1, GRIA2, PRSS12,
ANOS1, OLFML2A, NR4A1, PDGFD, MARCKSL1, OSR2, CH25H, HS3ST1, TMEM14A, APBB2, NR4A3, UCP2, ITM2C, POPDC3, WASHC5, CERS6, BIN1, SHB, GATA6, ADAM28, MAP7, MUC2, CTSE, TTN, STMN2,
EIF1AY, FZD2, DPYSL3, DST, ABCC3, IGFBP4, TMEM176B, CTBP2, RNF167, NR2F6, SYBU, UBE2A, NEBL, RHOBTB3, BID, CDH17, SLC39A8, MFAP2, TRIM36, MCCC2, GSDMB, LCN2, CHEK1, RARA, SIK1,
ARL14, SLC7A5, EMC2, MYCN, FEZ1, CLDN7, VLDLR, ZFPM2, COL16A1, ADGRG2, AGR2, BHLHE41, SEMA3C, MYOT, KRT81, ABL1, PLAU, PDZRN4, MARCKS, TFF1, PAX5, INSIG1, AGPAT5, PAN2
